# LJP007 HT29 24H-quizartinib-10

Organism: Homo sapiens
Source: Enrichr library LINCS L1000 Chem Pert
Set type: genes differentially expressed after treatment with a drug or compound
Resource: https://clue.io/

Up-regulated or higher (66):
EIF1AY, VGLL4, TSPAN8, CDKN1A, IDS, TSC22D1, SGK1, KCNK1, LY96, RPS4Y1, LAMP1, SLC7A11, LDLR, ALDH2, CXCL13, PLPP2, MAPK6, NEAT1, HSPH1, DDX3Y, TIMP1, CST1, VAT1, GNAI1, KRT18,
ASNS, MAGEA6, PRKAR1A, MVP, CHGB, LPIN2, RAP1GAP, CEMIP, SRC, GPNMB, MAGEA3, PKP2, SDC4, S100P, ME1, ITGB4, GDF15, SQSTM1, TRIB1, MUC5B, MAFF, ADO, SEL1L3, ITPRID2, ARL8B,
MFAP5, PDGFA, PHGDH, TMC5, LGALS3BP, ATP9A, MMP7, SULT1A1, IRS2, CLGN, AGT, IER5, TM4SF1, LMNA, SLC67A1, CD55

Down-regulated or lower (56):
ENPP2 RPS11 PIGB CCNA2 TCF4 PARP2 TOP2A C2CD5 NUSAP1 CACNA1A PAICS NR2F2 EFEMP1 BIRC5 TMT1A SPARCL1 CAV1 KIF20A MAL CD163 ASPM EMX2 KRT13 EIF5A IGFBP5
PLK1 H2BC8 LAMA4 TXNIP YKT6 NUP37 IL1R1 GJA1 HMGB2 CENPU OLFM1 CCNB2 PXMP2 ALDOA CASP10 ZW10 PTTG1 RDX LOC100505650 FN1 RPL27A NEDD9 EMP1 UGCG RPL38
IDH2 AUTS2 SET HPRT1 TMPO NUCKS1
